Set: LJP009 HT29 24H-PF-3758309-10
Species: Homo sapiens
Database: Enrichr library LINCS L1000 Chem Pert
Set type: genes differentially expressed after treatment with a drug or compound
Resource: https://clue.io/

Up-regulated or higher (83):
- SORBS2 (sorbin and SH3 domain containing 2)
- ASAH1 (N-acylsphingosine amidohydrolase 1)
- CADM1 (cell adhesion molecule 1)
- CYFIP2 (cytoplasmic FMR1 interacting protein 2)
- PPP1R3C (protein phosphatase 1 regulatory subunit 3C)
- POSTN (periostin)
- NCOA1 (nuclear receptor coactivator 1)
- CTSO (cathepsin O)
- ZSCAN18 (zinc finger and SCAN domain containing 18)
- GOLGA8A (golgin A8 family member A)
- TMOD1 (tropomodulin 1)
- CXCL8 (C-X-C motif chemokine ligand 8)
- MXI1 (MAX interactor 1, dimerization protein)
- ZNF91 (zinc finger protein 91)
- MEG3 (maternally expressed 3)
- XYLT1 (xylosyltransferase 1)
- H1-2 (H1.2 linker histone, cluster member)
- GPM6A (glycoprotein M6A)
- TFAP2B (transcription factor AP-2 beta)
- BCL6 (BCL6 transcription repressor)
- TAP1 (transporter 1, ATP binding cassette subfamily B member)
- RHOBTB3 (Rho related BTB domain containing 3)
- ADH1B (alcohol dehydrogenase 1B (class I), beta polypeptide)
- ASPN (asporin)
- EGR1 (early growth response 1)
- EGFL6 (EGF like domain multiple 6)
- ALDH7A1 (aldehyde dehydrogenase 7 family member A1)
- KYNU (kynureninase)
- ECM1 (extracellular matrix protein 1)
- CDK5R1 (cyclin dependent kinase 5 regulatory subunit 1)
- TMT1A (thiol methyltransferase 1A)
- MAFB (MAF bZIP transcription factor B)
- SMYD3 (SET and MYND domain containing 3)
- ICAM1 (intercellular adhesion molecule 1)
- SAT1 (spermidine/spermine N1-acetyltransferase 1)
- NREP (neuronal regeneration related protein)
- GPM6B (glycoprotein M6B)
- RHOV (ras homolog family member V)
- KLF9 (KLF transcription factor 9)
- IFI44L (interferon induced protein 44 like)
- COL11A1 (collagen type XI alpha 1 chain)
- NFKBIA (NFKB inhibitor alpha)
- GSTA4 (glutathione S-transferase alpha 4)
- PCDH7 (protocadherin 7)
- TRA2A (transformer 2 alpha homolog)
- NEBL (nebulette)
- PDK4 (pyruvate dehydrogenase kinase 4)
- CSRP2 (cysteine and glycine rich protein 2)
- SERPINA1 (serpin family A member 1)
- SPON1 (spondin 1)
- ZDHHC11 (zDHHC palmitoyltransferase 11)
- ITPR1 (inositol 1,4,5-trisphosphate receptor type 1)
- LOX (lysyl oxidase)
- ISG15 (ISG15 ubiquitin like modifier)
- VWA5A (von Willebrand factor A domain containing 5A)
- STC1 (stanniocalcin 1)
- IL1R1 (interleukin 1 receptor type 1)
- CLEC11A (C-type lectin domain containing 11A)
- MXRA7 (matrix remodeling associated 7)
- CFB (complement factor B)
- TNFAIP3 (TNF alpha induced protein 3)
- SF1 (splicing factor 1)
- FOLR1 (folate receptor alpha)
- OLFM1 (olfactomedin 1)
- LMO3 (LIM domain only 3)
- IRS2 (insulin receptor substrate 2)
- SERPINA3 (serpin family A member 3)
- GLUL (glutamate-ammonia ligase)
- CLIC3 (CLIC family member 3)
- MN1 (MN1 proto-oncogene, transcriptional regulator)
- IFI6 (interferon alpha inducible protein 6)
- MEF2C (myocyte enhancer factor 2C)
- BAMBI (BMP and activin membrane bound inhibitor)
- DUSP10 (dual specificity phosphatase 10)
- TSPAN7 (tetraspanin 7)
- ANOS1 (anosmin 1)
- RBP1 (retinol binding protein 1)
- CLU (clusterin)
- PROM1 (prominin 1)
- ITFG1 (integrin alpha FG-GAP repeat containing 1)
- TMSB15A (thymosin beta 15A)
- ROBO1 (roundabout guidance receptor 1)
- NPTX2 (neuronal pentraxin 2)

Down-regulated or lower (71):
ABCE1 AKR1B10 ALCAM ANXA3 APOBEC3B ARPP19 ATP1B1 CA12 CALML3 CALR CAPZA1 CCNA2 CCNB2 CD164 CDC25B CLIC4 CLTC CSE1L CTSH CX3CR1 CXCL12 DCK DKK1 EIF1AX EIF3M
EIF4E FABP5 FBL FCGBP FERMT1 FKBP1A GRWD1 GSAP H1-0 HMGCS1 HOXA10 HSPA8 IGFBP4 IPO7 ITGA6 JCHAIN KDELR2 KLF5 KLK5 KLK6 KRT10 KRT14 KRT15 KRT17 KRT81
LASP1 LSM5 LTF MARCKS MARCKSL1 NUP62 PCNA PSMG1 PTPN12 RASA1 RGS2 SERPINB5 SFN SPINK1 TM9SF3 TXLNA TYMS UBE2C UBE3C YBX3 YWHAE
